# BRD-K20755323_-666_HA1E_6.0_h_40.0_um

Organism: Homo sapiens
Source: Harmonizome dataset LINCS L1000 CMAP Signatures of Differentially Expressed Genes for Small Molecules
Set type: small molecule perturbation
Association: gene-small molecule associations by differential expression of gene following small molecule perturbation
Measurement: gene expression by L1000 assay

Increased expression (58):
1060P11.3 ADM AKR1C1 AKR1C2 AKR1C3 ASNS BHLHE41 BNIP3 BTG1 CD55 CEBPB DDIT4 DNAJB9 ETV5 FOLR1 FTH1 GBE1 GCLC GCLM GDF15 HERPUD1 HK2 HMOX1 HSPA1A HSPA6
KDM3A KRT18 LOC100505650 ME1 MLLT11 MT1F MT1M MTHFD2 MXI1 NEFL NQO1 NQO2 NUPR1 P4HA1 PCK2 PHGDH PLOD2 PSAP SAT1 SCGB1D2 SEL1L3 SLC7A11 SQSTM1 STC2 TGFBI
TMEM47 TRIB3 TXNRD1 UCHL1 UGDH VEGFA XBP1 ZNF395

Decreased expression (25):
- AURKA (aurora kinase A)
- AURKB (aurora kinase B)
- CCNA2 (cyclin A2)
- CCNF (cyclin F)
- CDA (cytidine deaminase)
- CDC20 (cell division cycle 20)
- CENPA (centromere protein A)
- CENPF (centromere protein F)
- CREB1 (cAMP responsive element binding protein 1)
- CTPS1 (CTP synthase 1)
- DBF4 (DBF4-CDC7 kinase regulatory subunit)
- DEFB1 (defensin beta 1)
- DLGAP5 (DLG associated protein 5)
- EFEMP1 (EGF-like fibulin extracellular matrix protein 1)
- EFNB2 (ephrin B2)
- ENC1 (ectodermal-neural cortex 1)
- EREG (epiregulin)
- FBLN1 (fibulin 1)
- GTSE1 (G2 and S-phase expressed 1)
- HES1 (hes family bHLH transcription factor 1)
- KRT13 (keratin 13)
- MXRA5 (matrix remodeling associated 5)
- NFKBIA (NFKB inhibitor alpha)
- TOP2A (DNA topoisomerase II alpha)
- UBE2C (ubiquitin conjugating enzyme E2 C)
